Organism: Homo sapiens
Source: Enrichr library LINCS L1000 Chem Pert
Set type: genes differentially expressed after treatment with a drug or compound
Resource: https://clue.io/

Up-regulated or higher (31):
- MMP10 (matrix metallopeptidase 10)
- FCGBP (Fc gamma binding protein)
- DNAJB1 (DnaJ heat shock protein family (Hsp40) member B1)
- RBP1 (retinol binding protein 1)
- NFKBIA (NFKB inhibitor alpha)
- CITED2 (Cbp/p300 interacting transactivator with ED-rich tail 2)
- NCALD (neurocalcin delta)
- HSPA1A (heat shock protein family A (Hsp70) member 1A)
- ASRGL1 (asparaginase and isoaspartyl peptidase 1)
- TNFSF10 (TNF superfamily member 10)
- NELL2 (neural EGFL like 2)
- BIK (BCL2 interacting killer)
- PEG3 (paternally expressed 3)
- BTBD3 (BTB domain containing 3)
- PECAM1 (platelet and endothelial cell adhesion molecule 1)
- IER3 (immediate early response 3)
- PRKAR2B (protein kinase cAMP-dependent type II regulatory subunit beta)
- RUNX3 (RUNX family transcription factor 3)
- TFPI2 (tissue factor pathway inhibitor 2)
- NR4A2 (nuclear receptor subfamily 4 group A member 2)
- HSPA6 (heat shock protein family A (Hsp70) member 6)
- HERPUD1 (homocysteine inducible ER protein with ubiquitin like domain 1)
- DAPK1 (death associated protein kinase 1)
- DLK1 (delta like non-canonical Notch ligand 1)
- CP (ceruloplasmin)
- TUBB2A (tubulin beta 2A class IIa)
- DDIT4 (DNA damage inducible transcript 4)
- RRAD (RRAD, Ras related glycolysis inhibitor and calcium channel regulator)
- CMAHP (cytidine monophospho-N-acetylneuraminic acid hydroxylase, pseudogene)
- KLHL21 (kelch like family member 21)
- CDKN1A (cyclin dependent kinase inhibitor 1A)

Down-regulated or lower (35):
ACSL1, AKR1C3, AREG, ARL4C, AZGP1, BACE2, CCL2, CCND2, CDH11, COL5A1, COQ8A, CPA3, CXCL14, CYP1B1, DKK1, EDN1, EFS, ENPP2, EREG, GPSM2, HOXA10, KRT18, MAP7, NEBL, PCDH9,
RBM34, RIN2, RNF167, S100P, SFRP4, SLC11A2, SLC47A1, TNS3, WASHC4, ZFP36L2

Set: LJP005 HS578T 3H-XMD16-144-3.33
